# CPC006 NCIH2073 6H-perhexiline maleate-10.0

Organism: Homo sapiens
Source: Enrichr library LINCS L1000 Chem Pert
Set type: genes differentially expressed after treatment with a drug or compound
Resource: https://clue.io/

Up-regulated or higher (143):
NT5DC2 GOLGA2 XIST DRD1 CBFA2T2 TMEM94 HSPG2 ALPG AAK1 KLF3-AS1 ATP6V0E1 CYP2E1 C2CD5 EPS15L1 NRSN2 ARL6IP4 CBLL1 ZYX EPB41L3 AKR7A3 MSH6 NPR2 CDK5R1 NOTCH1 ELK1
ABCA4 SGF29 ADH5 APBA1 XK CLTA IFT74 ARHGAP19 ITPR1 BAZ2A ZNHIT3 ASMT FBLN2 ZNHIT6 IDH1 ATP6V1C1 ARHGAP22 IDH2 MYO9B FZD1 PTK2B DHTKD1 BIRC2 ZNF821 CHRDL1
ZNRF4 ALG12 LSM14A ZNF79 CD40 DLEC1 ZNF839 COL1A1 RBCK1 ATP5PO ATN1 P2RY2 ZSCAN12 ZPBP EPOR EMC7 ZZEF1 TBC1D4 RFX5 PWP1 GPATCH1 GNB5 POLR1HASP BCL10 BABAM2
DSG2 CIZ1 PMPCA KIF17 GTF2H2B ATP2A3 RARB ZNHIT2 AGO2 ZRSR2 ATXN10 ZP2 ZNF83 PGGHG POU5F1P4 EP400 CYSLTR2 SEC22B DMWD CDC14B NARS1 DNTTIP2 SNCA GTF2H3 ZNF783
KRT31 AFF1 CDC20 NRF1 NR2F6 IQCK ST3GAL6 NRTN ATG12 CA12 STX1A RASGRF1 EHD1 HLTF LDB1 COTL1 HBS1L DDX19A CACYBP ASRGL1 ARHGAP28 ZNHIT1 ENOX2 PNLIPRP2 DHX9
ADCY9 CDH3 ZNF787 GUCY1B2 BCKDK CEP85 P2RY14 BTF3P11 ZSCAN16 ACAA2 BATF GPR12 ALG6 NAXD STK10 ITGB3 ZNF148 GUCY1B1

Down-regulated or lower (55):
ACOX1, ACSBG1, ACSF2, ADAM18, ADCK2, ARHGAP25, ASIC2, ATP2B2, AURKA, CACNA1I, CARTPT, CD69, CHD7, CTDP1, CTDSP1, CTNNAL1, DCAF8, DNAJC4, DUSP7, DYNLL1, DYRK2, EBLN2, EI24, EID1, FKBP1A,
FSD1, GABRA2, GALE, GATA3, GDI2, GINS2, KCNK15, LYRM1, NRP1, PHC1, PIH1D1, PLP1, PLSCR2, PODXL, PPP1R13L, PPWD1, PRDX6, PRKCI, PTPRJ, RAB27A, RFPL2, RNASEH2A, SLC29A1, SLC38A6, SLC38A7,
SMYD3, SPPL2B, TAFAZZIN, TAPBPL, WASHC3
